# FXYD7

Organism: Homo sapiens
Source: CM4AI KOLF21J CRISPRi Gene Perturbation Atlas, Harmonizome

Up-regulated genes (296):
RPL29, PCDHB13, BMP8B, SPEF2, EXD3, GOLGA8N, PRDX3, CHRND, CEACAM16, TOLLIP, SEC14L6, TLR7, CKLF, HGFAC, BTN1A1, TMPPE, SYMPK, RHCG, CTSO, GPAA1, WDFY4, P2RX7, R3HDM2, CFHR3, LRRC10B,
NOS1, A1CF, DNAI7, KIAA2012, NPAP1, IL1R1, CCL5, DYNLRB2, KLHL34, DLG2, PRSS51, BASP1, PAK2, RSPH10B2, TFPI, RBBP7, LAPTM5, GPLD1, ITGA11, HIC1, SMPD3, MAEL, BARX1, AQP3, TEX52,
SMCO3, FMO3, ANKRD34A, SERF1B, CCN3, APOC4, ZNF366, CFAP47, NCCRP1, SIGLEC11, OSGIN2, H2BK1, C11orf96, PLA2G2C, STX11, CEMIP2, PMP22, CALML5, GALNT5, MUC19, HPX, C5orf58, OTUD5, C1R, PDC,
ATXN3, GBX2, GC, C9orf152, BRINP2, SPMAP2L, UNC5CL, CDCA2, HSD17B1, GPR150, BTNL9, C8orf34, ANKRD45, MGAT4C, GAD1, IZUMO1, GATAD2B, S100A13, PLK5, PSD4, ANKRD46, CWF19L2, DUSP9, IFITM10, PYGL,
GH2, ASB12, DENND1C, ALKAL1, HPCAL4, CLCF1, GJC2, NFRKB, SLC22A13, CDH8, PRR18, CNDP2, CELSR3, SPATA3, CCDC154, SDHAF3, PHKB, RPS27L, XRN1, BPIFB4, S100B, STMN4, SIGLEC7, SMARCA2, DPP10,
NUTM2A, NIBAN3, CATSPERT, ACSL6, ABCA13, KLK3, TRAPPC3L, PLB1, AGGF1, SERPINA10, PHOX2A, GYPB, C2CD4D, RD3, ZNF805, LCNL1, S100Z, COL6A6, ADPRH, STRN, FPGT, ABCC9, PCNP, SP7, STAC2,
REC114, NOX3, MDGA1, SPINT3, C3orf80, ADRA1D, NOS2, CHIC2, HTR4, GP1BA, LRRC66, F5, OSTN, C19orf38, INO80C, ACKR5, SMTNL1, NUDT14, POPDC2, SMAP2, MZB1, APOC1, SDHB, CIZ1, KCNJ12,
SORCS3, MYO1A, EIF3G, NPIPA7, EVPL, NOXO1, SLC36A2, ACER1, KLHDC8A, IL22RA1, CKS1B, ACKR2, PON1, ABCG4, ERICH3, LTB, LY86, TNFSF9, SYCP2, NXPH4, IDH3A, KLF1, CMYA5, HLA-DMB, LNX1,
MEIS1, OR2AT4, CIDEA, GPR142, OLIG1, CPLX4, CHRNE, RHOBTB2, NCAM2, SERPINA5, LRRIQ3, HAL, UFSP2, KCNH4, C5orf46, PTPRQ, SLCO2B1, SBSN, KMO, PALM2AKAP2, FETUB, RASSF10, RABEP1, KIF12, CAMK2B,
GRM2, ATXN7L2, PER1, TMEM207, PROSER3, DSP, LHFPL7, PSMA8, SLC17A9, ATG4A, STYXL2, CHRFAM7A, TMEM272, GNGT2, GGA1, ZNF70, ZNF285, IL17D, SPOCD1, TYR, SOX30, TSSK3, OR1F1, SLC26A4, NRGN,
LGALS12, EGR2, ATP8B4, NEURL1B, ADAP1, IL11, TSKS, ITPRID1, GEMIN2, ADORA2A, SRPX, EPHB3, CFAP97D2, IFIT2, LRCH1, EXTL1, TMEM132D, DHRS9, COQ4, THOP1, MPIG6B, PF4V1, MEIOSIN, ERVFRD-1, TIGIT,
KCNK7, ANO3, SLC25A31, OR2AG1, UBE2NL, CSPG4, SLC35G1, CEP295NL, CD101, FIBP, KRAS, SLC44A1, RBM18, FXYD2, ADGRA1, TNFRSF6B, SNX31, TTLL10, NR1I3, MBOAT4, ITGB2
